CPC011 VCAP 24H-cinanserin-10.0
Homo sapiens, Enrichr library LINCS L1000 Chem Pert

Set type: genes differentially expressed after treatment with a drug or compound
Resource: https://clue.io/

Up-regulated or higher (12):
- ABCA6 (ATP binding cassette subfamily A member 6)
- AFF1 (ALF transcription elongation factor 1)
- APOE (apolipoprotein E)
- BAHCC1 (BAH domain and coiled-coil containing 1)
- C1orf35 (chromosome 1 open reading frame 35)
- CYP2A7 (cytochrome P450 family 2 subfamily A member 7)
- DAXX (death domain associated protein)
- NRG1 (neuregulin 1)
- OXA1L (OXA1L mitochondrial inner membrane insertase)
- PROS1 (protein S)
- ST3GAL5 (ST3 beta-galactoside alpha-2,3-sialyltransferase 5)
- VIPAS39 (VPS33B interacting protein, apical-basolateral polarity regulator, spe-39 homolog)

Down-regulated or lower (15):
- AKT1 (AKT serine/threonine kinase 1)
- ANXA2P1 (annexin A2 pseudogene 1)
- ARL4C (ARF like GTPase 4C)
- BTF3P11 (basic transcription factor 3 pseudogene 11)
- CCDC144A (coiled-coil domain containing 144A)
- CDKN2D (cyclin dependent kinase inhibitor 2D)
- ESR1 (estrogen receptor 1)
- GDI2 (GDP dissociation inhibitor 2)
- HFE (homeostatic iron regulator)
- IL6ST (interleukin 6 cytokine family signal transducer)
- MAN2B1 (mannosidase alpha class 2B member 1)
- PAK4 (p21 (RAC1) activated kinase 4)
- PLS1 (plastin 1)
- PNOC (prepronociceptin)
- SASH3 (SAM and SH3 domain containing 3)
